# LJP005 MCF10A 3H-NVP-AEW541-0.37

Organism: Homo sapiens
Source: Enrichr library LINCS L1000 Chem Pert
Set type: genes differentially expressed after treatment with a drug or compound
Resource: https://clue.io/

Up-regulated or higher (55):
- SCGB1A1 (secretoglobin family 1A member 1)
- PELI1 (pellino E3 ubiquitin protein ligase 1)
- C3 (complement C3)
- CXCL14 (C-X-C motif chemokine ligand 14)
- PIGB (phosphatidylinositol glycan anchor biosynthesis class B)
- ASPH (aspartate beta-hydroxylase)
- IGF2BP3 (insulin like growth factor 2 mRNA binding protein 3)
- CES1 (carboxylesterase 1)
- H1-2 (H1.2 linker histone, cluster member)
- ALDH1A1 (aldehyde dehydrogenase 1 family member A1)
- PTPN13 (protein tyrosine phosphatase non-receptor type 13)
- ACP5 (acid phosphatase 5, tartrate resistant)
- APOE (apolipoprotein E)
- STIMATE (STIM activating enhancer)
- IGFBP5 (insulin like growth factor binding protein 5)
- GNG11 (G protein subunit gamma 11)
- CEBPA (CCAAT enhancer binding protein alpha)
- MAN1A1 (mannosidase alpha class 1A member 1)
- APOD (apolipoprotein D)
- IGF1 (insulin like growth factor 1)
- MAOA (monoamine oxidase A)
- SKAP2 (src kinase associated phosphoprotein 2)
- GDF15 (growth differentiation factor 15)
- VAV3 (vav guanine nucleotide exchange factor 3)
- CXCL12 (C-X-C motif chemokine ligand 12)
- ZNF277 (zinc finger protein 277)
- TSKU (tsukushi, small leucine rich proteoglycan)
- TMT1A (thiol methyltransferase 1A)
- TFPI (tissue factor pathway inhibitor)
- PLA2G2A (phospholipase A2 group IIA)
- BLMH (bleomycin hydrolase)
- SFRP1 (secreted frizzled related protein 1)
- LAMB1 (laminin subunit beta 1)
- NFATC3 (nuclear factor of activated T cells 3)
- ANGPT1 (angiopoietin 1)
- H2BC8 (H2B clustered histone 8)
- BICC1 (BicC family RNA binding protein 1)
- SELENOP (selenoprotein P)
- EPS8 (EGFR pathway substrate 8, signaling adaptor)
- CGRRF1 (cell growth regulator with ring finger domain 1)
- TSC22D3 (TSC22 domain family member 3)
- SEL1L (SEL1L adaptor subunit of SYVN1 ubiquitin ligase)
- TRIM2 (tripartite motif containing 2)
- IL17RB (interleukin 17 receptor B)
- WNT5A (Wnt family member 5A)
- DOCK4 (dedicator of cytokinesis 4)
- MCOLN1 (mucolipin TRP cation channel 1)
- FARP1 (FERM, ARH/RhoGEF and pleckstrin domain protein 1)
- TGFBI (transforming growth factor beta induced)
- XIST (X inactive specific transcript)
- PCSK5 (proprotein convertase subtilisin/kexin type 5)
- CCN2 (cellular communication network factor 2)
- FRZB (frizzled related protein)
- HOPX (HOP homeobox)
- IGFBP4 (insulin like growth factor binding protein 4)

Down-regulated or lower (46):
- ACSL3 (acyl-CoA synthetase long chain family member 3)
- ACTN1 (actinin alpha 1)
- ADAMTS1 (ADAM metallopeptidase with thrombospondin type 1 motif 1)
- ADO (2-aminoethanethiol dioxygenase)
- ANXA3 (annexin A3)
- ASPN (asporin)
- ATP2B4 (ATPase plasma membrane Ca2+ transporting 4)
- BASP1 (brain abundant membrane attached signal protein 1)
- CAP2 (cyclase associated actin cytoskeleton regulatory protein 2)
- CD93 (CD93 molecule)
- CLTB (clathrin light chain B)
- COL1A2 (collagen type I alpha 2 chain)
- CREB1 (cAMP responsive element binding protein 1)
- CSDE1 (cold shock domain containing E1)
- CX3CR1 (C-X3-C motif chemokine receptor 1)
- DDX3Y (DEAD-box helicase 3 Y-linked)
- F3 (coagulation factor III, tissue factor)
- FCER1G (Fc epsilon receptor Ig)
- G0S2 (G0/G1 switch 2)
- G3BP1 (G3BP stress granule assembly factor 1)
- GTPBP4 (GTP binding protein 4)
- IFITM1 (interferon induced transmembrane protein 1)
- IFITM2 (interferon induced transmembrane protein 2)
- IFITM3 (interferon induced transmembrane protein 3)
- IL1RN (interleukin 1 receptor antagonist)
- LTF (lactotransferrin)
- MMP12 (matrix metallopeptidase 12)
- NRAS (NRAS proto-oncogene, GTPase)
- NREP (neuronal regeneration related protein)
- NRIP3 (nuclear receptor interacting protein 3)
- PCP4 (Purkinje cell protein 4)
- PLAC8 (placenta associated 8)
- PODXL (podocalyxin like)
- PRAME (PRAME nuclear receptor transcriptional regulator)
- RAD51C (RAD51 paralog C)
- RBP1 (retinol binding protein 1)
- RPS4Y1 (ribosomal protein S4 Y-linked 1)
- S100A8 (S100 calcium binding protein A8)
- SCG5 (secretogranin V)
- SERPINB2 (serpin family B member 2)
- SLC5A6 (solute carrier family 5 member 6)
- SLC7A1 (solute carrier family 7 member 1)
- SLC7A11 (solute carrier family 7 member 11)
- SPP1 (secreted phosphoprotein 1)
- STC1 (stanniocalcin 1)
- TFF1 (trefoil factor 1)
